Set: Profiling Erythroblast Knocking Ncoa4 GSE102582 1
Species: Homo sapiens
Database: Enrichr library RNAseq Automatic GEO Signatures Human
Study: GSE102582
Set type: genes differentially expressed between conditions of a GEO RNA-seq study

Up-regulated or higher (250):
A4GALT, ABCE1, ACAT1, ACSBG1, ACSS1, ADD2, AGFG2, AGRN, AQP1, ARHGAP19, ARV1, ASNS, ATAD5, ATF5, ATP7B, B3GALNT1, B4GALT2, BCAM, BCL7A, BLTP3A, C19orf48P, CAPRIN2, CAST, CBS, CBX5,
CCNE1, CCNG1, CDC20, CDC45, CDC6, CDC7, CDH1, CDT1, CENPH, CENPP, CHAC1, CHLSN, CHTF18, CLUH, CNOT10, COX7A2L, CSE1L, CTPS1, CYB5A, DCUN1D4, DDIT4, DDX11, DHFR, DHRS3, DNAAF5,
DNAJA4, DNAJC9, DOCK7, DTL, DUT, E2F1, EEF1B2, EIF3E, ENOSF1, EPDR1, EPHB4, EPRS1, ESD, EXO1, FAM178B, FANCI, FARSB, FCGRT, FDXR, FGFR3, FKBP4, FSCN1, GCAT, GGA2, GINS1,
GINS2, GMNN, GOLGA2P7, HARS1, HAUS5, HDAC7, HEBP1, HES6, HNRNPAB, HSPA4L, HSPD1, IARS1, IDH2, IMPA2, IMPDH2, IPO7, ITGA4, KCNH2, KCNN4, KIF5A, KLHL18, LANCL1, LEPR, LIG1, LMO2,
LOXL4, LRP1, LRRC75A, MAP2K2, MBOAT2, MCM2, MCM3, MCM4, MCM5, MCM6, MCM7, MCM8, METAP2, MIS18A, MMS22L, MPC2, MRPL2, MRPL3, MRPL39, MSH2, MT1G, MTHFD1, MTHFD1L, MUC1, MYBBP1A,
MYC, MYH10, NAE1, NANP, NASP, NDUFV1, NECTIN1, NMNAT3, NMU, NOP58, NPM1, ORC1, OXCT1, PAICS, PAK1IP1, PCCB, PCLAF, PCNA, PFKM, PHB1, PI4KAP2, PIEZO1, PKLR, PKMYT1, PKP4,
PLCG1, POLD1, POLD2, POLD3, POLE2, POLE3, POLR1E, PPA1, PPA2, PPIL1, PPP4R1, PRDX3, PRKDC, PRXL2B, PSAT1, PYCR1, RBL1, REC8, RECQL4, RFC3, RFC4, RFC5, RFXAP, RNASEH2A, RNASEH2B,
RNF217, RP11-423H2.1, RPL10A, RPL12, RPL13, RPL14, RPL3, RPL35, RPL36, RPL36A, RPL4, RPL5, RPL7A, RPL8, RPL9, RPL9P8, RPLP0, RPLP2, RPS12, RPS16, RPS17, RPS18, RPS2, RPS23, RPS2P5,
RPS3, RPS5, RPS6, RPS6KL1, RPS8, RPSA, RRM1, RRM2, S100A6, SCRIB, SEMA4C, SEPTIN8, SERINC5, SHMT2, SLC16A9, SLC25A15, SLC25A21, SLC29A1, SLC2A4RG, SLC43A1, SLC43A3, SLC66A2, SLFN13, ST6GALNAC1, STEAP3,
STK25, STMN1, SYNGR1, TAF9B, TBC1D24, TEDC2, TGM2, TIMELESS, TIMM21, TK1, TMC6, TMEM120B, TMEM14C, TONSL, TPGS2, TRAP1, TRIM45, TSPAN17, TSR1, TTLL12, TUBB6, TYMS, VAV2, VRK2, WDHD1

Down-regulated or lower (250):
ABCC1 ABCC3 ACSL6 ACTG1 ADAM8 ADCY6 ADGRE5 AHNAK AKAP12 AKAP13 AKR1C1 ANTXR2 ANXA1 ANXA2 ANXA6 AQP2 ARG1 ARHGAP25 ARHGAP27 ARHGAP30 ARHGAP9 ARHGEF6 ARL4A ARRDC2 ATP10D
ATP2A3 B2M BCL2L1 BCL6 BHLHE40 BIN2 BPGM BTN2A2 C5 CAMK1 CAPG CAVIN2 CD276 CD44 CD52 CD55 CD84 CD9 CDCP1 CDKN2D CELA2A CLC CLEC11A CLEC2B CLU
CNST CORO1A COTL1 CPA3 CROT CSF1 CSF2RB CST7 CTSS CXCL8 CXCR4 CYBA CYTIP DOCK10 DOCK2 DOCK8 ELANE ELMO1 EMID1 EMILIN1 EMILIN2 ENPP2 ENPP3 ERMP1 ETS1
F13A1 FAM107B FBN1 FBXO30 FCER1A FLI1 FMNL1 FOXO3 GAB2 GABARAPL1 GATA2 GCSAML GJA1 GMFG GP1BA GPAT3 GPCPD1 GPX1 GSN HBE1 HDC HEG1 HEPH HK3 HLA-A
HLA-C HLA-E HMOX1 HPGD HPGDS HPSE HR HS6ST1 HSH2D HTRA3 ICAM3 IFIT1B IGFBP2 IGFBP5 IKZF2 IL18R1 IL2RA IL2RG IL33R IL3RA IRF1 ITGA11 ITGA2B ITGA5 ITGAL
ITGAM ITGAX ITGB2 ITGB3 ITM2B ITPR1 KLF9 KRT79 LAPTM5 LAT LAT2 LCP1 LGALS1 LGALSL LIF LIMD2 LPCAT2 LPIN2 LRRC4B LYZ MAN1A1 MKRN1 MMP2 MMRN1 MPO
MS4A2 MS4A3 MYO1F NATD1 NCF1 NCF4 NCOA4 NDST1 NETO2 NRGN NT5C2 NT5E NTRK1 OBSL1 OSBPL6 PAG1 PALM2AKAP2 PARVG PECAM1 PF4 PHLDA1 PHOSPHO1 PKM PLEK PLPP1
PPBP PPFIBP1 PRG2 PRKCD PTPN22 PTPN6 PTPRC PTPRF PYGL QSOX1 RAB27B RAB32 RAB44 RASSF2 RASSF5 RFLNB RGS18 RHEX SAMD9 SAMSN1 SELP SEPTIN9 SERPINB1 SERTAD2 SH2D2A
SH3BP5 SIGLEC6 SLC16A3 SLC18A2 SLC24A3 SLC2A3 SLC37A1 SLC37A2 SLC44A1 SLC45A3 SLC6A6 SNN SNX20 SP6 SPARC SPI1 SPTAN1 SRC SRGN ST3GAL1 STX3 SYNJ2 TBCEL TBXAS1 TCN1
TCP11L2 TESPA1 TEX9 TGFB1 THBS1 TIMP1 TMCC2 TMEM154 TMEM184A TMSB10 TMSB4X TNIK TPM4 TPSAB1 TRIM58 TRPV2 TUBB1 UBE2H UBR2 VASH1 VCL VIM WIPF1 XPO7 ZYX
